# CPC012 A549 6H-BRD-K45842176-10.0

Organism: Homo sapiens
Source: Enrichr library LINCS L1000 Chem Pert
Set type: genes differentially expressed after treatment with a drug or compound
Resource: https://clue.io/

Up-regulated or higher (67):
ABI2, ADH5, ALG12, APEH, APOBEC3G, ASPN, C5, CANX, CCDC30, CCL25, CD33, CD40, CDC14A, CDC40, CDK10, CLCA2, CLCNKB, CNPY3, COQ8A, CTTN, DAPK1, DCAF11, DICER1, DNAJC6, ERG28,
EZH1, GINS3, GLP2R, GRM4, HEMK1, HLA-DQA1, HTR2C, HTR3A, INTS9, KCNMA1, KDELR2, KDM3A, KIF18B, LONP2, LSM14A, MAP2K2, MARS1, MEIS3P1, NAXD, NBR1, NCR1, NCR3, NOTCH1, NPRL3, NPY,
POLR2I, PPFIBP2, PPP1CA, PRNP, PTGDR, PTH, RFC5, SNCA, SOS2, SPATA6, SPEN, TANC2, TAX1BP1, TMEM94, TRIM13, ZNF329, ZNF768

Down-regulated or lower (26):
- ATG3 (autophagy related 3)
- ATP6V0E2 (ATPase H+ transporting V0 subunit e2)
- BABAM2 (BRISC and BRCA1 A complex member 2)
- C2CD2 (C2 calcium dependent domain containing 2)
- CAPN1 (calpain 1)
- CCND3 (cyclin D3)
- COMT (catechol-O-methyltransferase)
- DOCK6 (dedicator of cytokinesis 6)
- EIF3M (eukaryotic translation initiation factor 3 subunit M)
- FUBP1 (far upstream element binding protein 1)
- GABRA4 (gamma-aminobutyric acid type A receptor subunit alpha4)
- GBX2 (gastrulation brain homeobox 2)
- HOXA10 (homeobox A10)
- IER3IP1 (immediate early response 3 interacting protein 1)
- MPP3 (MAGUK p55 scaffold protein 3)
- NMT1 (N-myristoyltransferase 1)
- PPIE (peptidylprolyl isomerase E)
- RREB1 (ras responsive element binding protein 1)
- SLITRK2 (SLIT and NTRK like family member 2)
- TP53BP1 (tumor protein p53 binding protein 1)
- ZNF787 (zinc finger protein 787)
- ZNF79 (zinc finger protein 79)
- ZNF862 (zinc finger protein 862)
- ZNHIT2 (zinc finger HIT-type containing 2)
- ZNHIT3 (zinc finger HIT-type containing 3)
- ZNHIT6 (zinc finger HIT-type containing 6)
